Organism: Homo sapiens
Source: Enrichr library LINCS L1000 Chem Pert
Set type: genes differentially expressed after treatment with a drug or compound
Resource: https://clue.io/

Up-regulated or higher (112):
- HNF4G (hepatocyte nuclear factor 4 gamma)
- GUF1 (GTP binding elongation factor GUF1)
- ENPP1 (ectonucleotide pyrophosphatase/phosphodiesterase 1)
- FAM149B1 (family with sequence similarity 149 member B1)
- HDAC6 (histone deacetylase 6)
- APOO (apolipoprotein O)
- KBTBD2 (kelch repeat and BTB domain containing 2)
- GPR107 (G protein-coupled receptor 107)
- ASPN (asporin)
- FGA (fibrinogen alpha chain)
- APMAP (adipocyte plasma membrane associated protein)
- CCDC59 (coiled-coil domain containing 59)
- NRF1 (nuclear respiratory factor 1)
- ANXA4 (annexin A4)
- DEGS1 (delta 4-desaturase, sphingolipid 1)
- XPO7 (exportin 7)
- SMNDC1 (survival motor neuron domain containing 1)
- CTF1 (cardiotrophin 1)
- GALNS (galactosamine (N-acetyl)-6-sulfatase)
- NR0B2 (nuclear receptor subfamily 0 group B member 2)
- ANKRD10 (ankyrin repeat domain 10)
- ALG8 (ALG8 alpha-1,3-glucosyltransferase)
- HLA-DRA (major histocompatibility complex, class II, DR alpha)
- AAK1 (AP2 associated kinase 1)
- ARHGEF7 (Rho guanine nucleotide exchange factor 7)
- FAM153A (family with sequence similarity 153 member A)
- EPM2A (EPM2A glucan phosphatase, laforin)
- CDC14B (cell division cycle 14B)
- HAVCR1 (hepatitis A virus cellular receptor 1)
- P4HA2 (prolyl 4-hydroxylase subunit alpha 2)
- CCL25 (C-C motif chemokine ligand 25)
- ATN1 (atrophin 1)
- ADCY2 (adenylate cyclase 2)
- H2BC4 (H2B clustered histone 4)
- GREM2 (gremlin 2, DAN family BMP antagonist)
- GAPDH (glyceraldehyde-3-phosphate dehydrogenase)
- LAP3 (leucine aminopeptidase 3)
- SZRD1 (SUZ RNA binding domain containing 1)
- JPT2 (Jupiter microtubule associated homolog 2)
- ZXDC (ZXD family zinc finger C)
- GM2A (ganglioside GM2 activator)
- ASMT (acetylserotonin O-methyltransferase)
- CARMIL1 (capping protein regulator and myosin 1 linker 1)
- SLC25A46 (solute carrier family 25 member 46)
- RHOV (ras homolog family member V)
- XBP1 (X-box binding protein 1)
- ST8SIA3 (ST8 alpha-N-acetyl-neuraminide alpha-2,8-sialyltransferase 3)
- ST6GAL1 (ST6 beta-galactoside alpha-2,6-sialyltransferase 1)
- TMCO1 (transmembrane and coiled-coil domains 1)
- AUP1 (AUP1 lipid droplet regulating VLDL assembly factor)
- GPATCH1 (G-patch domain containing 1)
- CYP51A1 (cytochrome P450 family 51 subfamily A member 1)
- TCERG1 (transcription elongation regulator 1)
- CCDC91 (coiled-coil domain containing 91)
- ABCA5 (ATP binding cassette subfamily A member 5)
- ARHGEF3 (Rho guanine nucleotide exchange factor 3)
- ENTREP3 (endosomal transmembrane epsin interactor 3)
- AMDHD2 (amidohydrolase domain containing 2)
- CCDC6 (coiled-coil domain containing 6)
- DYRK2 (dual specificity tyrosine phosphorylation regulated kinase 2)
- KIF5C (kinesin family member 5C)
- CFH (complement factor H)
- HCCS (holocytochrome c synthase)
- ZNF821 (zinc finger protein 821)
- ADAM11 (ADAM metallopeptidase domain 11)
- EPHA3 (EPH receptor A3)
- ASAH1 (N-acylsphingosine amidohydrolase 1)
- ACTL8 (actin like 8)
- CHD8 (chromodomain helicase DNA binding protein 8)
- UTP14A (UTP14A small subunit processome component)
- HOMER2 (homer scaffold protein 2)
- NR0B1 (nuclear receptor subfamily 0 group B member 1)
- BCL7C (BAF chromatin remodeling complex subunit BCL7C)
- EIF1AX (eukaryotic translation initiation factor 1A X-linked)
- HFE (homeostatic iron regulator)
- CCR9 (C-C motif chemokine receptor 9)
- ATP2B1 (ATPase plasma membrane Ca2+ transporting 1)
- HACD3 (3-hydroxyacyl-CoA dehydratase 3)
- EI24 (EI24 autophagy associated transmembrane protein)
- PRCP (prolylcarboxypeptidase)
- TAPBPL (TAP binding protein like)
- CNOT3 (CCR4-NOT transcription complex subunit 3)
- CCND2 (cyclin D2)
- CTRL (chymotrypsin like)
- SYK (spleen associated tyrosine kinase)
- ADAMTS7 (ADAM metallopeptidase with thrombospondin type 1 motif 7)
- RAD50 (RAD50 double strand break repair protein)
- AQP1 (aquaporin 1 (Colton blood group))
- ABCC6 (ATP binding cassette subfamily C member 6)
- FGF5 (fibroblast growth factor 5)
- BDH2 (3-hydroxybutyrate dehydrogenase 2)
- CCHCR1 (coiled-coil alpha-helical rod protein 1)
- FAM174C (family with sequence similarity 174 member C)
- NALF1 (NALCN channel auxiliary factor 1)
- CEP104 (centrosomal protein 104)
- PAIP1 (poly(A) binding protein interacting protein 1)
- ATP2B3 (ATPase plasma membrane Ca2+ transporting 3)
- DTNA (dystrobrevin alpha)
- GYS1 (glycogen synthase 1)
- SMC1A (structural maintenance of chromosomes 1A)
- IFI44L (interferon induced protein 44 like)
- SYP (synaptophysin)
- ODR4 (odr-4 GPCR localization factor homolog)
- CALU (calumenin)
- CLIP1 (CAP-Gly domain containing linker protein 1)
- TAF1A (TATA-box binding protein associated factor, RNA polymerase I subunit A)
- PRPF18 (pre-mRNA processing factor 18)
- C11orf71 (chromosome 11 open reading frame 71)
- ALDH1L1 (aldehyde dehydrogenase 1 family member L1)
- BCLAF1 (BCL2 associated transcription factor 1)
- ATP11A (ATPase phospholipid transporting 11A)
- ABCA6 (ATP binding cassette subfamily A member 6)

Down-regulated or lower (95):
- CDHR1 (cadherin related family member 1)
- ATF7IP (activating transcription factor 7 interacting protein)
- PUM2 (pumilio RNA binding family member 2)
- ADAM17 (ADAM metallopeptidase domain 17)
- COL10A1 (collagen type X alpha 1 chain)
- CST5 (cystatin D)
- BDH1 (3-hydroxybutyrate dehydrogenase 1)
- COL4A3 (collagen type IV alpha 3 chain)
- JMJD7 (jumonji domain containing 7)
- ABCB11 (ATP binding cassette subfamily B member 11)
- ATRN (attractin)
- ATAT1 (alpha tubulin acetyltransferase 1)
- DNAJC7 (DnaJ heat shock protein family (Hsp40) member C7)
- TMEM258 (transmembrane protein 258)
- CYP2W1 (cytochrome P450 family 2 subfamily W member 1)
- ADO (2-aminoethanethiol dioxygenase)
- CTDSP1 (CTD small phosphatase 1)
- HLA-DRB6 (major histocompatibility complex, class II, DR beta 6 (pseudogene))
- ETF1 (eukaryotic translation termination factor 1)
- CLCA2 (chloride channel accessory 2)
- ZSCAN12 (zinc finger and SCAN domain containing 12)
- AGPAT2 (1-acylglycerol-3-phosphate O-acyltransferase 2)
- LINC01565 (long independently transcribed non-coding RNA 1565)
- CAND1 (cullin associated and neddylation dissociated 1)
- IFNA14 (interferon alpha 14)
- CREB1 (cAMP responsive element binding protein 1)
- ZPBP (zona pellucida binding protein)
- NEU2 (neuraminidase 2)
- EVA1B (eva-1 homolog B)
- ZYX (zyxin)
- APOA1 (apolipoprotein A1)
- TRIM2 (tripartite motif containing 2)
- COL16A1 (collagen type XVI alpha 1 chain)
- GZMK (granzyme K)
- GAPDH (glyceraldehyde-3-phosphate dehydrogenase)
- NAV2 (neuron navigator 2)
- ZNF839 (zinc finger protein 839)
- DCAF7 (DDB1 and CUL4 associated factor 7)
- CYLD (CYLD lysine 63 deubiquitinase)
- PCM1 (pericentriolar material 1)
- ADAM18 (ADAM metallopeptidase domain 18)
- CTDP1 (CTD phosphatase 1)
- COL18A1 (collagen type XVIII alpha 1 chain)
- SGF29 (SAGA complex associated factor 29)
- AAGAB (alpha and gamma adaptin binding protein)
- RRN3 (RNA polymerase I transcription factor RRN3)
- FH (fumarate hydratase)
- PIK3R4 (phosphoinositide-3-kinase regulatory subunit 4)
- ABCB9 (ATP binding cassette subfamily B member 9)
- ALDH6A1 (aldehyde dehydrogenase 6 family member A1)
- HMGN5 (high mobility group nucleosome binding domain 5)
- COPZ1 (coat protein complex I subunit zeta 1)
- DLK2 (delta like non-canonical Notch ligand 2)
- PRDM16 (PR/SET domain 16)
- IL12A (interleukin 12A)
- ALG6 (ALG6 alpha-1,3-glucosyltransferase)
- AMZ2 (archaelysin family metallopeptidase 2)
- COPB2 (coat protein complex I subunit beta 2)
- CD320 (CD320 molecule)
- TIMM22 (translocase of inner mitochondrial membrane 22)
- ZNF783 (zinc finger protein 783)
- CRLF1 (cytokine receptor like factor 1)
- MELK (maternal embryonic leucine zipper kinase)
- EP300 (EP300 lysine acetyltransferase)
- USP22 (ubiquitin specific peptidase 22)
- ATP6V0A2 (ATPase H+ transporting V0 subunit a2)
- CHKA (choline kinase alpha)
- DNPH1 (2'-deoxynucleoside 5'-phosphate N-hydrolase 1)
- NCAPD2 (non-SMC condensin I complex subunit D2)
- IFT122 (intraflagellar transport 122)
- CPD (carboxypeptidase D)
- CCNF (cyclin F)
- TBX10 (T-box transcription factor 10)
- CASK (calcium/calmodulin dependent serine protein kinase)
- RAB27A (RAB27A, member RAS oncogene family)
- FOXN2 (forkhead box N2)
- DPY19L2P2 (DPY19L2 pseudogene 2)
- KNOP1 (lysine rich nucleolar protein 1)
- FAM53B (family with sequence similarity 53 member B)
- VCAN (versican)
- CACFD1 (calcium channel flower domain containing 1)
- GATA3 (GATA binding protein 3)
- HSPH1 (heat shock protein family H (Hsp110) member 1)
- PLSCR1 (phospholipid scramblase 1)
- H2BC8 (H2B clustered histone 8)
- PUF60 (poly(U) binding splicing factor 60)
- PLEKHM1 (pleckstrin homology and RUN domain containing M1)
- CDK19 (cyclin dependent kinase 19)
- PDLIM1 (PDZ and LIM domain 1)
- AGGF1 (angiogenic factor with G-patch and FHA domains 1)
- RNMT (RNA guanine-7 methyltransferase)
- IL21R (interleukin 21 receptor)
- EBP (EBP cholestenol delta-isomerase)
- LHFPL6 (LHFPL tetraspan subfamily member 6)
- DHRS2 (dehydrogenase/reductase 2)

Gene set: CPC014 A375 6H-BRD-U33728988-10.0
